# BRD-K07005393_-666_HT29_6.0_h_10.0_um

Organism: Homo sapiens
Source: Harmonizome dataset LINCS L1000 CMAP Signatures of Differentially Expressed Genes for Small Molecules
Set type: small molecule perturbation
Association: gene-small molecule associations by differential expression of gene following small molecule perturbation
Measurement: gene expression by L1000 assay

Increased expression (14):
- CYP1B1 (cytochrome P450 family 1 subfamily B member 1)
- DHCR7 (7-dehydrocholesterol reductase)
- FASN (fatty acid synthase)
- FOS (Fos proto-oncogene, AP-1 transcription factor subunit)
- GALNT6 (polypeptide N-acetylgalactosaminyltransferase 6)
- HES1 (hes family bHLH transcription factor 1)
- HMGCS1 (3-hydroxy-3-methylglutaryl-CoA synthase 1)
- HMOX1 (heme oxygenase 1)
- IDI1 (isopentenyl-diphosphate delta isomerase 1)
- INSIG1 (insulin induced gene 1)
- JUND (JunD proto-oncogene, AP-1 transcription factor subunit)
- NSDHL (NAD(P) dependent 3-beta-hydroxysteroid dehydrogenase NSDHL)
- PKM (pyruvate kinase M1/2)
- SCNN1A (sodium channel epithelial 1 subunit alpha)

Decreased expression (9):
G3BP1, GYPC, IFITM1, PLCB4, PRKAR2B, MYBL1, TMEM45A, IL13RA2, RIDA
